Perturbed factor: PTEN (DataSet_01_218)
Organism: Homo sapiens
Source: KnockTF
Method: differential expression after knockdown or knockout of a transcription factor or cofactor; direction is not given

Most changed genes, in the source's order (500):
FABP4, HSD17B2, PI3, ID2, CXCL8, HPGD, PSCA, CCL20, S100A8, ATP6V1B1, ANKRD20A11P, S100A7, MT1G, SAA1, PLAU, IL1A, HSPB8, ADIRF, FAM43A, KRT6B, SNCAIP, TNFRSF6B, H1-2, HSD11B2, KRT14,
ZBED2, CLIC3, H4C8, S100A9, MGP, KRT10, GPX2, KLK5, PCSK5, FAP, CRIP2, KRT15, TGFBI, SERPINA5, CYP4F12, SNCG, LCN2, PDZK1IP1, CA8, TENT5B, NSG1, SAA2, SIX4, IL1B, BGN,
ATP10B, RARRES1, KYNU, SERPINE2, PTEN, RGS2, TCN1, RDH5, CSF1R, LMOD3, VSIR, CXCL1, MT1F, SMAD6, GSDME, FZD2, BASP1, ID3, IER3, CCN5, NDRG1, PLAT, CLDN8, RHOBTB3, AXL,
MALL, MAN2B2, PROS1, CEMIP, SERPINA3, H2AC6, MT1E, CREG1, EDN1, NT5E, SUSD2, CYP4B1, PADI4, IRAK2, PRSS23, ALPP, PLEK2, CNN3, SFRP1, SEPHS1, DUSP6, MUC16, ZC3H12A, TRIB2, CMKLR2,
CA2, FST, CYP24A1, H2AC18, INAVA, PPP1R3C, HSD17B7, CALB1, SAA4, PLEKHF1, IDH1, TGM1, RAB26, DUSP19, DENND2D, HLA-DMA, OIP5, MINDY1, NRG4, SQLE, CD36, CCNA1, BLZF1, ANTXR2, SLC5A8,
COL7A1, TEAD2, CDCA7L, SLCO4A1, MUC1, GJB2, EMP3, NR4A2, GBP2, TMT1A, CES2, DEFB1, ETV4, SLIT2, CYB5A, BCYRN1, ELF3, ZNF486, GALNT3, PXMP4, SDCBP2, S100P, MBD4, ABCC4, KRT4,
MAP2, KRT19, RALGPS1, NNMT, VIM, PEPD, FOXA1, LGALS3, KRT17, ABCC2, FXYD3, TMEM45A, PRICKLE2, LMTK3, TSPAN5, TNFAIP3, DIO2, ZNF91, AASDHPPT, SSTR2, H2BC4, IRS2, ARG2, DDIT4L, IGSF3,
HACD4, H2AC20, IFITM3, PEX11A, TCFL5, EVI5, LOC729603, CYBA, GTF2F1, ABCA6, MARCKS, NR1H3, PPP3R1, MMD, WFDC6, ABCA1, GPRC5A, SH3RF2, SERPINB7, IL13RA2, HMGB3, TSPAN6, SLC16A9, IFI44L, DHRS9,
CD55, F5, LXN, SERPINB2, HSF2BP, MTSS1, MBTD1, RDH16, XPR1, LAMA4, KLHL24, WFS1, HOXC13, BIK, SPRR1A, MT2A, DOCK8, ST6GALNAC6, CES1, H2BC8, RAB3IL1, MYC, GRAMD2A, DLL1, LIN7B,
TJP3, MME, CROT, IL27RA, SQOR, TM4SF1, PCMT1, PLEKHA7, TNFSF14, GPSM2, SEMA6A, CDC42EP5, LRRFIP1, MT1X, SOCS2, ZMAT3, RAB29, BLVRB, LOC440704, DHRS1, EPDR1, SSBP2, NUAK1, EXT1, SLC7A7,
PTMS, BIRC3, PECR, DKK1, KCNS3, NOCT, FZD3, GPC4, CNFN, AKR1C3, TRPM4, SERTAD4, ALDOC, ALOX5AP, CPT2, MYPN, CPVL, KIAA0408, SAMD9, C1QTNF1, TRIM31, ZNF319, FOXD2, BPNT1, ERO1A,
CLIP2, TNIP1, ERCC6L2-AS1, AKR1B1, CBR3, VGLL1, CLOCK, GPAA1, SLPI, IGFBP6, ZFP36L2, DEPTOR, GATA3, H2BC12, IRX5, AZGP1, ITGAV, FKBP14, TIMP3, PLK2, H3C10, RHBDL2, EPHB4, TAGLN2, PRADC1,
SVEP1, RHOV, ARL16, JAG1, NDE1, DLC1, ZNF581, OAF, CLCA4, LPIN1, TLCD1, VNN1, BCO1, MND1, GJA1, MAPRE3, TUBAL3, CTSC, ATP5MK, HES7, GRAMD1A, ARID3A, MOB3B, CATSPER2, TDRD9,
NAP1L5, MSN, TENT5A, LLGL1, SLCO2A1, C10orf67, EPHX2, HERPUD1, CYP1B1, LAMC2, H2BC5, G3BP2, KITLG, TNFRSF14, CEACAM1, SERTAD1, PRXL2A, RND3, ATP1B1, GSTK1, ANKRD33, STX19, IGF2BP2, PDK4, KLHL5,
TMEM79, COQ10B, TPST1, AOC1, CLDN1, ZNF185, CRABP2, SIPA1L2, TREM2, UBALD2, GNPDA1, PLAC8, PPCS, S100A4, FPR1, HES1, TP53I3, TLE6, MARCKSL1, RPN2, OPLAH, CRELD2, SSR3, PRDM8, ACY1,
PCTP, FCMR, PHYH, LEMD1, LRIG1, UNC5B, SLC16A5, CHST7, EPHX1, EIF2AK4, PPIC, ZNF549, CCNI, GBE1, UQCRC2, ZNF83, CAMSAP2, H2BC21, HBEGF, ANKRD50, PROM2, GOLGA8A, RB1CC1, IFIH1, MTHFD2L,
XRCC2, ARL2BP, ITGA2, MSRB2, POLR1E, MSANTD3, CFB, LOC388588, CYP4F3, SLC9D1, OCIAD2, FHOD3, ANXA3, SLC25A51, SEMA3E, APH1B, BLMH, CEBPB, NET1, SDCBP, EMP1, DTWD2, BSCL2, ATP6AP1, DPYSL3,
STX2, PSAP, STC1, MAP3K6, POLE, FHL3, DSC2, IKBKE, PRICKLE1, SLC35B4, EIF4B, LAMA3, BCL11A, ODC1, MAFB, MIGA1, TNFRSF21, SEC61A1, IL1R2, RASD2, SLC27A2, LYN, GLS, ATOSA, ZNF394,
CCBE1, SH3KBP1, GATD3, ANXA8L1, STK39, KCTD14, LOC723972, SLC35E1, SYTL2, MCMDC2, KRT8, CLCA2, TTK, NUDT3, THEM6, BORCS7, COX14, TTC19, VEGFA, NFIX, RELB, ABTB1, ZNF669, PAPSS2, CGN,
ENG, GOT1, PDLIM4, TMEM132A, OCIAD1, IFI16, RAPGEFL1, FSTL1, ZNF358, CSRP2, TIMP1, GDPD3, SNAI2, KIF3C, SLC44A2, GSTA4, ATP6V0A1, CEL, MT1A, HIF1A, LOC613037, S100A2, ATP6V0D1, DPYSL2, ATP6V1A
